# CPC006 SW948 6H-nicardipine hydrochloride-10.0

Organism: Homo sapiens
Source: Enrichr library LINCS L1000 Chem Pert
Set type: genes differentially expressed after treatment with a drug or compound
Resource: https://clue.io/

Up-regulated or higher (77):
ADA, AHCYL2, AP1S2, APEH, ARHGAP19, ARTN, ATN1, ATP6V0C, CACNA1I, CEP72, CLCNKB, COCH, COL4A3, DCSTAMP, DDR1, DLD, DNAJC6, DPT, DTX2, ESYT1, ETAA1, GYG2, HACL2, HMGA2, HNRNPH2,
HUNK, IDH3G, IFNA14, IL12A, IL17RC, INO80B, INPP5D, INSL6, INVS, IQGAP1, ITCH, KAT7, KAZALD1, KCNA2, KCNJ16, KDM3A, KDM4A, KERA, KHDRBS3, KIAA0509, KIF15, KRT31, LGALS8, MEST, MPP3,
NEU2, NRXN2, NTRK2, OSBPL7, P2RY13, PEBP1, PGAM1, PLCE1, POU3F2, POU4F3, PPFIBP2, PPIA, PPP1R7, PRNP, PRPF18, PRR14, PRY, PSG3, RELB, SHC1, SYNRG, SYT11, TADA3, TALDO1, TANC2,
TAPBPL, WASHC4

Down-regulated or lower (28):
ABCF3, ACO2, ADCK2, ANKRD36BP2, AP3S2, AQP1, ARRB2, ASIC3, B3GALT1, BMP2K, BNC2, C6orf62, CASKIN2, CCL5, CMPK1, COBLL1, CPNE3, CYP3A43, DPYD, DSG2, EHMT1, ERBB3, ESRP2, GP2, HLA-DRA,
OPLAH, PLXND1, TNIP1
